Organism: Homo sapiens
Source: Harmonizome dataset LINCS L1000 CMAP CRISPR Knockout Consensus Signatures
Set type: gene perturbation
Association: gene-gene associations by differential expression of gene A following perturbation of gene B
Measurement: gene expression by L1000 assay

Increased expression (248):
SSBP2 FGFR3 STC1 XPO7 SDC2 HMGCS1 ANPEP CTSZ COL1A2 PLXNB2 IGFBP5 HIC2 SLC7A7 REG1A SLC25A1 FADS1 CHN1 TSPAN4 SLC6A8 MAFB SRC NUDT11 S100A9 PLK1 PTGS2
TFRC MAGEA3 GRB7 TLR4 FXYD2 IDH2 DGS2 CHST2 F13A1 CDC45 TGFBI ZNF395 FZD5 SLC7A11 PLCB1 SNX13 HCRT OXA1L CHI3L1 ATP6V1D MBOAT7 AGRN PBX3 CA12 SLC27A3
ALDH2 HP CD99 PI4KA TMT1A GJA1 LGALS2 CDC42EP1 DIO2 RIN2 PFKL CHKB NTS MPP1 CBS FGG LMO3 COL5A1 RANBP1 CA2 BTK WNT5A COL18A1 CDK5RAP3 RXYLT1
FCER1G GAS2L1 SLC3A1 FAM13A EREG AUTS2 COMT CCL13 CD14 REG3A FABP6 NELL2 DPYD IGSF3 TCTA CSGALNACT1 NOTCH3 UCP2 GLUL DEFA5 PLBD1 LILRB2 CXCL9 CCR1 LEF1
RAPSN SELENOP NREP PGAP3 BLNK PCDH9 CERK KRAS REG1B MFHAS1 CBX6 MMD FCGR2B CDC42BPB AKAP8 EMP3 SPC25 ARID1A SHC1 HDHD5 FGB FGL2 KIF23 APOB CD86
PGGHG RXRA ENO2 PKM PPDPF XRCC6 LDOC1 FCGBP PI3 TNS3 CLCA1 TBC1D31 SLC4A2 FASN EHHADH ACO2 TRPM4 ZNF580 GABRE TYMP ECT2 KCNJ2 NEK2 CXADR GGA1
PPP1R1A G6PD KMO LILRB4 CRKL FPR1 GRAMD4 COL6A2 KLHDC2 FOXG1 AKR1A1 INHBB UFC1 CALR BSG SOX9 ABCC3 PDGFD CBX1 GSTM3 SHB PDLIM4 CLEC10A TM4SF4 ADGRE2
TNC IGSF6 CIAO3 LRP12 PLP2 SUMO3 GAPDH PMP22 TLN1 APOA2 EHD2 NARF DHRS11 ESPL1 GATM SUV39H1 TNFAIP2 NDUFA6 LYN YWHAE MMP12 UBE2E3 P3H2 ZNF266 HS2ST1
NINJ1 CST4 FGFR2 UST DUOX2 THY1 FLRT3 FGR ASGR1 SLC38A1 NRGN POLDIP3 EIF3D RACGAP1 PGD CFD BEX1 ADAMTS1 CD209 CLEC7A KRT81 ACD SERPINA1 APOLD1 GNG11
S100A10 ZMIZ1 TBXAS1 SMARCB1 SLC4A1 DGCR8 THRA MAPK6 NUSAP1 NHS PILRA FKBP5 DDAH2 CD40 CCL2 ILF2 RTL8A SNAP29 BCR CYFIP1 PLPPR4 PPP1R3C INTS1

Decreased expression (250):
GNAS, IFI27, S100P, BMP4, IFITM1, SFRP4, THBS1, IFI6, LXN, MSLN, TACSTD2, PRG2, FABP5, MAP7, ESR1, DCN, FXYD3, ENPP1, LUM, ANXA3, SLPI, AZGP1, ARMCX1, MPO, DNAJC12,
FBLN5, ABCA8, FABP4, LGALS3BP, GPM6B, COG7, CST7, THBS2, TNFSF10, LGALS13, TCN1, HSPA1A, OPTN, ADH1B, TARP, SRPX, RPS27L, ANXA6, IFIT1, SCUBE2, PTGIS, FBXO11, CCL5, TCIM, COMP,
TFF1, MYO6, GREB1, HLA-A, H2BC5, ASPN, PIEZO2, WDR7, CCN2, MSRB2, CEACAM1, HBB, PLAT, GALNT1, TAC1, ISG15, WASHC4, AKAP12, CXCL12, SLC39A6, IFIT5, NEDD9, ISG20, C1S, SLC2A10,
STK10, CYTL1, IFI44L, NPIPB3, GAS1, IFITM3, PYCARD, ATP8B1, DHRS2, ALDH1A3, CKS2, SLC75A1, VPS4B, ZBTB10, SIX1, TIMP3, TRIM14, SCAF4, MSX1, SERPINB5, HTR2B, NR2F2, DEFA4, GPX1, AGTR1,
ABAT, PRTN3, IL32, SCGB2A1, KRCC1, CDC20, DCHS1, TENT5A, BST2, NMRK1, RBM26, FGFR1, EPCAM, KLF6, GALNT3, LSM5, SP110, CLIC5, PEG3, CXCL8, TAGLN, BBX, SYNE1, BMP7, AMIGO2,
COX17, EGFL6, KRT23, NIT2, CFB, AGTPBP1, MAT2A, PRSS8, ANO1, CLDN3, BAMBI, LBH, CDKN1A, C7, GALNT6, PHF11, HERC5, LRRC15, SORBS1, PITX3, HLA-DQA1, ACTA2, MAGED2, CEMIP, INHBA,
COL10A1, MLPH, GRIA2, CMAHP, SEMA4D, NRCAM, HTATIP2, CLDN4, CCND2, ARPC1B, RIGI, TTC39A, ARL6IP5, HSPA5, LSM1, CYB5R2, PDIA3, PODXL, RFK, EIF5A, ABCA12, PSMB8, SNRPG, ECM2, ESRP1,
UQCRQ, TEX10, RAB22A, VAMP8, ACTN1, NDUFB2, UFM1, OAS1, ARID4A, OASL, MFAP5, HECA, CEACAM8, ATP5MF, ZNF160, COX7A2, ECM1, TIPARP, KIFAP3, IL20RA, SSR3, IFIH1, AKR1C2, STAT1, ELF5,
HERC6, PRSS21, IER5, PARP12, H2BC12, CEACAM5, PDLIM3, HLA-B, MAP1LC3B, TFPI2, SCG5, IFIT3, MS4A3, JMJD1C, DNAJC7, DDX60, PDLIM5, NUAK1, KRT19, BAZ2B, PLK2, PTGES, SLC19A2, PLIN2, DCLK1,
PAPSS2, WIPI1, RAD23B, ABLIM1, RARRES2, RSAD2, ASS1, ZBTB20, DYNLL1, LGMN, DDIT3, HSP90B1, RAP2A, MICAL2, ISLR, CD48, WSB1, IFI44, SERPINE2, SLC44A4, RDH14, QPRT, TARBP1, JCHAIN, CYTIP

Gene list: GPNMB
glycoprotein (transmembrane) nmb. The protein encoded by this gene is a type I transmembrane glycoprotein which shows homology to the pMEL17 precursor, a melanocyte-specific protein. GPNMB shows expression in the lowly metastatic human melanoma cell lines and xenografts but does not show expression in the highly metastatic cell lines. GPNMB may be involved in growth delay and reduction of metastatic potential. Two transcript variants encoding different isoforms have been found for this gene. [provided by RefSeq, Jul 2008] (NCBI Entrez Gene Database, 10457)
Link: https://ncbi.nlm.nih.gov/gene/10457
